Gene list: LLGL1 KD human GSE64681 sample 2604
Species: Homo sapiens
Database: Enrichr library Gene Perturbations from GEO
Study: GSE64681
Set type: genes differentially expressed after knockdown, knockout, mutation or overexpression of the named gene
Resource: http://www.ncbi.nlm.nih.gov/geo/

Up-regulated or higher (326):
EMP3, BLM, CDKN2A, CAVIN3, ANAPC2, CT83, MTA2, BOP1, RGS2, TACC3, KCTD12, PMF1, UBA1, GNG11, CCDC78, SHISA3, FOLR1, CPA3, LMNB2, POLD1, CS, MCRS1, FLJ32255, SNRNP25, UBE2C,
SLC6A15, CDT1, NPR3, SGK1, PXDN, NCR3LG1, FAM27C, GEMIN5, FOXF2, KBTBD8, SDC2, TUBA4A, BST2, ABCB1, GAGE3, GAGE12E, CTPS1, MCM10, ADISSP, KCNV1, C5orf34, ISL1, GAGE12C, ASF1B, MED22,
BICC1, ITPRIP, TMEM132D-AS1, CHCHD10, RAB31, ARFIP2, FGG, PFN1, SLC4A2, NUP160, HTRA1, IPO4, BTBD2, HAUS7, SLC43A3, HYAL1, ERVMER34-1, TK1, RPRM, MAGEA1, NABP2, APCDD1, HS6ST2, FGB, BIRC5,
PSMC3IP, KIF26A, LHX4-AS1, ADAMTS1, CRLF1, LOC100505656, ADGRG2, FAM86B1, RSPO3, AGAP2-AS1, FEN1, PFAS, AKT1S1, ANO6, NPTX1, TLR3, PKN3, CT45A1, RFLNB, SLITRK5, IL6, INSL4, GNB4, ANTXR1, ODAM,
NDUFV2-AS1, ORC1, GAGE8, CCN1, HSD3B7, FABP5, FST, ERI3, BANF1, SLC38A5, IRF3, ELOVL5, HSPB1, GSDME, BEGAIN, IFRD2, DANCR, NME1, HORMAD1, COTL1, LINC00473, STOM, MAGEA6, STC2, PAXX,
EXO1, RTL8C, CPSF7, SIK1, HRAS, HPDL, SIGMAR1, H19, ZWINT, SNHG14, NXF1, SGCE, SNHG17, TRABD2A, HCP5, LOC100288693, PCGF1, LPL, TIPIN, NEIL3, DUSP2, PNPLA6, COL5A1, RNF182, RPL39L,
PEA15, LOC648987, RIMKLB, WFDC1, LIFR, LPCAT1, SNHG5, CRIP1, EPHX1, SNHG1, PKM, AMER1, CT45A3, HSPA1A, PRSS21, SLC16A6, RNASEH2A, DPM2, ACTC1, TGFB1, OSMR, UBE2S, TCTA, FSTL1, AXL,
MAGEA3, CREM, CDCA5, KRT17, IGFBP7, MCM5, PLAC8, FERMT2, LOC100506676, SULT1C2, RRM2, SMOC1, PYCR3, LIG1, ATP6V0C, LOC100505730, TOMM40, MCM3, DDX39A, CDCA4, MCM7, DDIAS, AKT1, TCIM, CDK4,
GRAMD1B, MCM2, CFI, POLE, TUSC1, SPRYD4, GAL, RPL23AP82, GAGE5, OLFM1, PA2G4, L1CAM, SLC35G2, RAP1A, AURKB, SLIRP, POLD2, TRIM28, CFL1, VIM, CDC45, FOXF1, ESPL1, LYPD3, PPP2R1A,
H2AC8, TRAPPC1, MRPL4, FBN2, EFEMP1, SPINK5, SNAI2, LRRC45, SLC27A4, MN1, NAPA, ITGAE, GET3, LOC100288911, SERPINB3, MIR181A2HG, HYOU1, LOC100287411, GPX3, HSPB8, SNURF, CENPW, DMD, TMEM138, SRM,
MCAM, DNER, ZBED1, POLA1, CD83, DTL, MAGEB2, GRINA, TRIP13, SPINK13, DKK1, FOXC2, CENPO, VWA5A, MSN, INHBA, LMNB1, KIF15, WDR77, ADRM1, NRGN, CDCA8, FKBP10, P3H2, DHRS11,
AKR1B1, REG1A, TTI1, MPV17, BACE2, UHRF1, COL4A1, MAGEA12, TCF19, SNRPA, IL11, GINS1, CCN5, CHTF18, GAGE12I, ATP5MC1, UBE2M, SYNM, SNHG9, CENPN, CGA, PCID2, CDK16, COL4A5, PRAME,
BNIP3, CSRP1, AQP3, RFTN1, MYBL2, RAB34, CCDC86, PSMB9, GFUS, GMNN, DNAJC12, CCN2, CABYR, TRIP6, TFPI2, NNMT, RTL8A, CCND2, NCAPH, BASP1, FADS1, PCBD1, AP2M1, LY6K, ERCC6L,
PRKXP1

Down-regulated or lower (274):
MIR210HG, AKR1C3, CPNE3, LOC100509558, DUSP5, NEMF, EGR3, EFNB2, KIF13B, CCNG2, SLC2A1, TOP6BL, PJA2, ZBTB41, GMCL1, NT5E, CCDC126, PRAG1, SLCO4A1-AS1, CDH1, GASK1B, PRR9, RASA4, AHR, TMCC3,
ANKRD12, TDRD6, POC1B, GCOM1, CYS1, CCDC146, ACSL1, PIAS1, ADAM10, CREBRF, MZT1, WIPI1, MLPH, EGR1, SATB1, TMEM41B, GMCL2, PLSCR4, HACD2, LGALS8, PLAU, LURAP1L, CAMK2N1, RLN2, DDIT4,
LINC00622, PLEKHG1, TRPC1, GPAT3, LCOR, BCLAF3, TMEM106B, BBX, EFEMP2, AMOTL2, VILL, KCTD11, SLC25A37, SNX9, PPL, ARHGAP42, PPP1R14C, MAP2, LOC101927244, MSMO1, TBC1D8B, FGFBP1, INHBB, HAS2, RGS9,
ABRAXAS1, F2RL1, ID2B, BNIP3L, C1orf116, ITM2A, EFCAB3, INSIG2, KDELR3, SLC2A10, SLC20A1, NAMPT, STAG2, MXD1, PDP1, APOBEC3G, ALPP, ENPP5, KLK7, SDHAF4, DACT1, GRHL3, STARD4, SERPINE1, LOC389765,
SEPTIN10, MIGA1, FAM110C, SYNE3, SLC2A3, TMEM178A, ZBED2, ZNF654, BBS2, NFAT5, NFE2L3, ENO2, RNF128, CD72, PHLDA1, RNASE4, QPCT, TMC4, S100P, ST3GAL4, ENC1, ISG20, MIR100HG, RRAGB, S100A10,
SLC35A1, PTGR2, IGFL2, ID2, MALAT1, ALDOC, ERO1B, TWSG1, PRSS33, SPRY4, KCNN4, SLC35E2A, ZNF792, TRIM23, TNFSF15, PRSS35, DNAJC1, CYP4F3, NRN1, FOXN1, VAMP4, TNNC1, SLC2A12, INSIG1, LINC00173,
SLC2A14, AMN1, SLC16A4, LOC100134445, S100A6, KRT80, MYO6, LRRC75A, LEMD1, PPP1R14D, DUSP6, SPIN1, CLIC3, ANG, SPP1, GBP3, MBOAT2, TMEM169, PRRX1, TMEM170B, NDRG1, NORAD, NEBL-AS1, SLC35A3, PDP2,
ADORA2B, SPATA7, HACE1, DRAM2, GSTA4, PPP1R21, PJVK, S100A2, HYCC2, IGFBP3, CD68, SMURF2, WSB1, LOC101928710, ZNF114, ZMYM5, CASTOR1, TIMP3, AMIGO2, EMP1, CLIP4, BTBD8, F3, USO1, ERRFI1,
LOC653602, KRT15, NET1, MATN2, DPYD, S100A14, NR1D2, EGR2, BEAN1, TMEM47, IGFL1, IFT74, ARFGAP3, ANXA3, LOC100506828, SH3GL2, CCDC9B, ZNF204P, GOLT1A, CD302, MINDY2, DIO3, DNAJB9, IRS1, CAPN8,
PRRG1, GAREM1, NTN4, QPRT, CTBS, SETBP1, AKR1B10, SMIM14, FRMD6, NOD2, ARSJ, LIPG, LOC100131564, PLOD2, LYPD6B, SLCO1B3, CPEB4, CPE, TSPAN2, CLIC5, WASHC4, TGFB2, GJB2, LOC283357, RCAN2,
NDP, ANKRD37, PRKAR2B, SNX30, LIPH, PCMTD1, FBXO8, SCD, SAT1, ANGPTL4, UCA1, GULP1, HPGD, SPIN4, PLS1, SOX9, LPCAT2, ZC3H6, TMEM87B, GNE, HGD, APEX2, THEMIS2, SLC6A20
